Gene set: Pioglitazone_NCI-H460
Species: Homo sapiens
Database: Harmonizome dataset Tahoe Therapeutics Tahoe 100M Perturbation Atlas
Description: Pioglitazone perturbation in NCI-H460 cell line (Tahoe Therapeutics)
Set type: drug perturbation
Association: gene-drug perturbation associations by differential expression of gene following drug perturbation
Measurement: gene expression by RNA-seq

Increased expression (100):
FN1, HSP90B1, CANX, SPAG9, MCL1, ELL2, TFPI2, HNRNPU, CRIM1, ERRFI1, HSPA5, SOD2, FMNL2, SCD, HSP90AB1, GBE1, FNDC3A, PDIA3, ESYT2, HERC4, ERO1A, CD55, KMT2C, RASSF8, SMOC1,
CXCL8, LIMCH1, SPTBN1, FNDC3B, MGAT5, CTBP2, ANXA1, CD109, TNFAIP3, OGA, NUP58, KDM6A, EEF2, EEF1A1, GFPT1, FAM13A, COPA, USP9X, ITPRID2, CHD1, KMT2E, GRB10, BZW1, STC1, TGFBR1,
PDLIM5, LAMC1, BNIP3L, CTSL, WAC, MAP4K4, RBPJ, AKAP13, EZR, OXSR1, SAMD4A, PPFIBP1, GOLGA4, PPP1R15A, TM4SF1, PDIA6, NBAS, ATP2B1, FLNB, HIVEP2, ARRDC3, P4HA1, HELZ, ITGB1, RABGEF1,
SLC2A3, DGKD, ATP13A3, ANXA5, DDIT4, AHNAK, PDGFA, INHBA, ZC3H11A, CDC73, UBA6, DYNC1H1, CDH13, FNIP1, STC2, NFAT5, AUTS2, RAB1A, TMX4, EIF4B, CSNK1A1, TPM3, PTK2, AGAP1, MYH9

Decreased expression (100):
- GAPDH (glyceraldehyde-3-phosphate dehydrogenase)
- TMSB10 (thymosin beta 10)
- RPLP1 (ribosomal protein lateral stalk subunit P1)
- FTL (ferritin light chain)
- PDE4D (phosphodiesterase 4D)
- RPS6 (ribosomal protein S6)
- CYP1B1 (cytochrome P450 family 1 subfamily B member 1)
- MT2A (metallothionein 2A)
- TXNRD1 (thioredoxin reductase 1)
- RPL35A (ribosomal protein L35a)
- RPS19 (ribosomal protein S19)
- RPS24 (ribosomal protein S24)
- PSD3 (pleckstrin and Sec7 domain containing 3)
- RPS23 (ribosomal protein S23)
- RPL31 (ribosomal protein L31)
- HSP90AA1 (heat shock protein 90 alpha family class A member 1)
- RPL37A (ribosomal protein L37a)
- RPL19 (ribosomal protein L19)
- ACTG1 (actin gamma 1)
- RPL23 (ribosomal protein L23)
- RPL26 (ribosomal protein L26)
- PTMA (prothymosin alpha)
- RPS8 (ribosomal protein S8)
- VIM (vimentin)
- RPL9 (ribosomal protein L9)
- RPLP2 (ribosomal protein lateral stalk subunit P2)
- RPS4X (ribosomal protein S4 X-linked)
- NALF1 (NALCN channel auxiliary factor 1)
- RPL12 (ribosomal protein L12)
- GRAMD1B (GRAM domain containing 1B)
- COL4A5 (collagen type IV alpha 5 chain)
- PRDX1 (peroxiredoxin 1)
- RPS12 (ribosomal protein S12)
- RPS29 (ribosomal protein S29)
- SLC25A5 (solute carrier family 25 member 5)
- RPS21 (ribosomal protein S21)
- SRGN (serglycin)
- RPL37 (ribosomal protein L37)
- SPOCK1 (SPARC (osteonectin), cwcv and kazal like domains proteoglycan 1)
- NRCAM (neuronal cell adhesion molecule)
- SMYD3 (SET and MYND domain containing 3)
- PDE10A (phosphodiesterase 10A)
- RPL36A (ribosomal protein L36a)
- RPL34 (ribosomal protein L34)
- AKR1C1 (aldo-keto reductase family 1 member C1)
- RPL36 (ribosomal protein L36)
- RPL7A (ribosomal protein L7a)
- CDH11 (cadherin 11)
- NUCKS1 (nuclear casein kinase and cyclin dependent kinase substrate 1)
- EIF4A1 (eukaryotic translation initiation factor 4A1)
- SLC7A11 (solute carrier family 7 member 11)
- RPLP0 (ribosomal protein lateral stalk subunit P0)
- RPL28 (ribosomal protein L28)
- RPS16 (ribosomal protein S16)
- PTGR1 (prostaglandin reductase 1)
- RPS27A (ribosomal protein S27a)
- ATP5F1E (ATP synthase F1 subunit epsilon)
- MT1X (metallothionein 1X)
- RACK1 (receptor for activated C kinase 1)
- RPL32 (ribosomal protein L32)
- GNAS (GNAS complex locus)
- RPS14 (ribosomal protein S14)
- RPL35 (ribosomal protein L35)
- RPS3 (ribosomal protein S3)
- RPL5 (ribosomal protein L5)
- RPL13A (ribosomal protein L13a)
- EIF1 (eukaryotic translation initiation factor 1)
- COL8A1 (collagen type VIII alpha 1 chain)
- MAML3 (mastermind like transcriptional coactivator 3)
- RPL27 (ribosomal protein L27)
- RPL30 (ribosomal protein L30)
- CALM1 (calmodulin 1)
- RPS13 (ribosomal protein S13)
- RPS28 (ribosomal protein S28)
- LOC112694756 (uncharaterized LOC112694756)
- S100A10 (S100 calcium binding protein A10)
- COL5A2 (collagen type V alpha 2 chain)
- RPL38 (ribosomal protein L38)
- RPS25 (ribosomal protein S25)
- SEMA3A (semaphorin 3A)
- RPS27 (ribosomal protein S27)
- VDAC1 (voltage dependent anion channel 1)
- RPS20 (ribosomal protein S20)
- ASPH (aspartate beta-hydroxylase)
- PLCB1 (phospholipase C beta 1)
- RTN1 (reticulon 1)
- UQCRB (ubiquinol-cytochrome c reductase binding protein)
- ABCC2 (ATP binding cassette subfamily C member 2)
- PLEKHA5 (pleckstrin homology domain containing A5)
- IMMP2L (inner mitochondrial membrane peptidase subunit 2)
- PRKN (parkin RBR E3 ubiquitin protein ligase)
- PFN1 (profilin 1)
- HMGB1 (high mobility group box 1)
- NME2 (NME/NM23 nucleoside diphosphate kinase 2)
- HLA-B (major histocompatibility complex, class I, B)
- RPS15 (ribosomal protein S15)
- MFF (mitochondrial fission factor)
- NCOA7 (nuclear receptor coactivator 7)
- NFE2L2 (NFE2 like bZIP transcription factor 2)
- RPL17-C18orf32 (RPL17-C18orf32 readthrough)
